Organism: Homo sapiens
Source: Enrichr library Drug Perturbations from GEO 2014
Set type: genes differentially expressed after treatment with a drug or compound
Resource: http://www.ncbi.nlm.nih.gov/geo/

Up-regulated or higher (70):
11601 19322 19358 19507 19545 19638 19736 19737 19802 19817 19970 20030 AF085905 AF087991 AKAP12 ANLN ANP32E ATL3 BRCA2 CCDC81 CCNA2 CCNB1 CDC25C CDCA5 CDK1
CDKN3 CENPK CENPU CERS1 CHCHD3 CKS2 CMTR1 COL12A1 CORO2B DLG2 FBXO38 FGFBP1 FST G0S2 GGH GINS3 GLIPR1 HHLA1 KIF11 KL MCM10 MCM2 MKI67 MMP17 MOCS1
MRPL35 NAV3 NTM NUF2 NUSAP1 P3H1 RINT1 RNU2-2 SAA1 SHCBP1 SLC43A3 TEDC1 TGFB2 TPX2 TREM2 UBE2S UQCC6 VANGL1 ZNF407 ZWINT

Down-regulated or lower (136):
- 12858
- 18554
- 18635
- AB040967
- AF075011
- AF085890
- AF086026
- AF086220
- AF086284
- AK021499
- AK022839
- AK023682
- AK024999
- AK025851
- AK026794
- AKR1C1 (aldo-keto reductase family 1 member C1)
- AL110237
- AL137425
- ALPI (alkaline phosphatase, intestinal)
- ANKZF1 (ankyrin repeat and zinc finger peptidyl tRNA hydrolase 1)
- AP3B2 (adaptor related protein complex 3 subunit beta 2)
- AW511174
- B4GALT5 (beta-1,4-galactosyltransferase 5)
- BCAS3 (BCAS3 microtubule associated cell migration factor)
- BHLHE40 (basic helix-loop-helix family member e40)
- CASP2 (caspase 2)
- CBLL1 (Cbl proto-oncogene like 1)
- CCNT2 (cyclin T2)
- CCSER2 (coiled-coil serine rich protein 2)
- CD55 (CD55 molecule (Cromer blood group))
- CDH6 (cadherin 6)
- CEP63 (centrosomal protein 63)
- CLDN15 (claudin 15)
- CLIP3 (CAP-Gly domain containing linker protein 3)
- CNTN3 (contactin 3)
- CUL3 (cullin 3)
- CUX2 (cut like homeobox 2)
- DCAKD (dephospho-CoA kinase domain containing)
- DLGAP4 (DLG associated protein 4)
- DNAAF5 (dynein axonemal assembly factor 5)
- DOCK4 (dedicator of cytokinesis 4)
- DR1 (down-regulator of transcription 1)
- DUSP22 (dual specificity phosphatase 22)
- ESRRA (estrogen related receptor alpha)
- FBN1 (fibrillin 1)
- FBXL20 (F-box and leucine rich repeat protein 20)
- FBXO31 (F-box protein 31)
- GAREM1 (GRB2 associated regulator of MAPK1 subtype 1)
- GCC1 (GRIP and coiled-coil domain containing 1)
- GCNT1 (glucosaminyl (N-acetyl) transferase 1)
- GPR107 (G protein-coupled receptor 107)
- H2AZ2 (H2A.Z variant histone 2)
- H86813
- HOOK1 (hook microtubule tethering protein 1)
- HSD17B2 (hydroxysteroid 17-beta dehydrogenase 2)
- HSPBAP1 (HSPB1 associated protein 1)
- HTR3B (5-hydroxytryptamine receptor 3B)
- ID3 (inhibitor of DNA binding 3)
- INHBB (inhibin subunit beta B)
- JMJD7-PLA2G4B (JMJD7-PLA2G4B readthrough)
- KCNG1 (potassium voltage-gated channel modifier subfamily G member 1)
- KCNJ5 (potassium inwardly rectifying channel subfamily J member 5)
- KMT2A (lysine methyltransferase 2A)
- KRT85 (keratin 85)
- LMO4 (LIM domain only 4)
- LNX2 (ligand of numb-protein X 2)
- LOC100134229
- LOC100507547 (uncharacterized LOC100507547)
- LRATD1 (LRAT domain containing 1)
- LRP10 (LDL receptor related protein 10)
- LUZP2 (leucine zipper protein 2)
- LY6E (lymphocyte antigen 6 family member E)
- MED23 (mediator complex subunit 23)
- MED27 (mediator complex subunit 27)
- MKLN1 (muskelin 1)
- MS4A6A (membrane spanning 4-domains A6A)
- MTHFS (methenyltetrahydrofolate synthetase)
- MYCT1 (MYC target 1)
- NFIB (nuclear factor I B)
- NIN (ninein)
- NR2C2 (nuclear receptor subfamily 2 group C member 2)
- PABPC4 (poly(A) binding protein cytoplasmic 4)
- PAX1 (paired box 1)
- PAX6 (paired box 6)
- PCID2 (PCI domain containing 2)
- PFN2 (profilin 2)
- PIGL (phosphatidylinositol glycan anchor biosynthesis class L)
- PIGX (phosphatidylinositol glycan anchor biosynthesis class X)
- PLEKHH1 (pleckstrin homology, MyTH4 and FERM domain containing H1)
- PLIN4 (perilipin 4)
- PPID (peptidylprolyl isomerase D)
- PRLR (prolactin receptor)
- QRSL1 (glutaminyl-tRNA amidotransferase subunit QRSL1)
- RABEP1 (rabaptin, RAB GTPase binding effector protein 1)
- REPS2 (RALBP1 associated Eps domain containing 2)
- RHBDD1 (rhomboid domain containing 1)
- RHOT1 (ras homolog family member T1)
- RPL18 (ribosomal protein L18)
- RPS19BP1 (ribosomal protein S19 binding protein 1)
- RRAS (RAS related)
- SCAMP5 (secretory carrier membrane protein 5)
- SCML2 (Scm polycomb group protein like 2)
- SH3BGRL (SH3 domain binding glutamate rich protein like)
- SLC25A27 (solute carrier family 25 member 27)
- SLC2A3 (solute carrier family 2 member 3)
- SLITRK6 (SLIT and NTRK like family member 6)
- SPPL3 (signal peptide peptidase like 3)
- SRRM1 (serine and arginine repetitive matrix 1)
- SSR1 (signal sequence receptor subunit 1)
- STC1 (stanniocalcin 1)
- STUB1 (STIP1 homology and U-box containing protein 1)
- SUZ12 (SUZ12 polycomb repressive complex 2 subunit)
- SYT9 (synaptotagmin 9)
- TFE3 (transcription factor binding to IGHM enhancer 3)
- TFRC (transferrin receptor)
- THAP10 (THAP domain containing 10)
- TMEM185B (transmembrane protein 185B)
- TMEM69 (transmembrane protein 69)
- TRHDE (thyrotropin releasing hormone degrading enzyme)
- TSC22D1 (TSC22 domain family member 1)
- TSHR (thyroid stimulating hormone receptor)
- UAP1L1 (UDP-N-acetylglucosamine pyrophosphorylase 1 like 1)
- UBE2I (ubiquitin conjugating enzyme E2 I)
- USP46 (ubiquitin specific peptidase 46)
- UTP25 (UTP25 small subunit processome component)
- VAT1 (vesicle amine transport 1)
- X75693
- XYLB (xylulokinase)
- ZBTB16 (zinc finger and BTB domain containing 16)
- ZDHHC20 (zDHHC palmitoyltransferase 20)
- ZKSCAN8 (zinc finger with KRAB and SCAN domains 8)
- ZNF280C (zinc finger protein 280C)
- ZNF655 (zinc finger protein 655)
- ZNF721 (zinc finger protein 721)
- ZSCAN32 (zinc finger and SCAN domain containing 32)
- ZXDB (zinc finger X-linked duplicated B)

Gene list: fluorouracil homo sapiens gpl550 gds846 chdir
Study: GDS846
